Organism: Homo sapiens
Source: Harmonizome dataset NIBR DRUG-seq U2OS MoA Box Gene Expression Profiles
Set type: drug perturbation
Association: gene-drug perturbation associations by differential expression of gene following drug perturbation
Measurement: gene expression by RNA-seq

Increased expression (5):
HSPB1, GAPDH, APRT, ELOB, RPL18A

Decreased expression (8):
RPL11, NFKBIA, LRRC37B, UBAP2, RXYLT1, COL1A1, HLA-B, NSMCE3

Gene list: AC-77-BC52_1uM
Dose=1uM, 2-[4-[2-amino-4-(2-methylpropyl)-5-oxo-4H-imidazol-3-yl]-6-anilino-1,3,5-triazin-2-yl]guanidine (Novartis, 25055527)
Link: https://pubchem.ncbi.nlm.nih.gov/compound/25055527
